Organism: Homo sapiens
Source: BioGRID ORCS
Library: Avana (CRISPRn, knockout, Cas9)
Format: Pool, negative selection
Genes scored: 17670
Analysis: CERES
Hit criterion: Score.2 (FDR) < 0.05
Study: Meyers RM (2017), PMID 29083409

Hits (1712):
PSMB3, PSMD7, PSMA1, POLR3A, PSMA3, KPNB1, TXNL4A, INTS11, SNRPD1, PSMA6, RAN, POLR2L, PRPF8, CDC123, CDC45, EEF2, PSMD14, RBM8A, VCP, LSM2, CDC16, WEE1, KIF11, CDK1, EIF2S1,
RUVBL1, PSMA5, VPS25, ANKLE2, HNRNPK, TUBGCP2, RPA1, SNRPF, PDRG1, RPL27, DBR1, RPL23, ESPL1, RRM1, SMU1, SRSF2, PHF5A, WDR43, RPS20, SNRPB, LRR1, COPB1, ETF1, SF3A1, RNPC3,
POLR2E, SNRNP200, TUBB, SARS1, RNGTT, ATP6V1G1, DNAJC17, ATP6V1B2, PRPF19, PUF60, TBC1D3C, RPS15A, UBTF, LTO1, CWC22, SNRPA1, SMC2, SNRPE, AARS1, FARSB, PCNA, SNRPD2, RRM2, RPL4, RPS29,
PSMA7, SS18L2, PSMB4, ALG11, GINS2, SUPT6H, DDB1, ATP6V0B, CNOT3, ATP6V0C, COPB2, RBM22, POLE2, TOP2A, POLR1C, YARS1, FAU, CLTC, CCT3, RAE1, EIF3CL, UTP15, ISCU, SBDS, RBM39,
ANAPC11, PAFAH1B1, POLD3, DHX8, RPS24, CDC20, POLR2I, EIF3A, PSMD6, RPL37, PLK1, HAUS1, POLR2C, LYRM4, POLR3K, MED11, NCAPG, RPL12, EIF1AD, POLR2A, KARS1, ATP6V1A, XPO1, MTBP, DONSON,
TARS1, RPS11, CHAF1B, BRF2, ECD, ATP6V1F, POLR3H, TBC1D3H, RFC3, SF3B3, POLR2B, CLNS1A, SF3B4, RPS6, RPL18, CDCA8, MCM7, DDX49, CKAP5, WDR75, BUD23, COPG1, EIF3E, MED30, CENPW,
MAK16, CIAO3, ARL2, RPL19, MASTL, XAB2, DYNLRB1, POLR3B, SRSF7, COPS6, TXN, CHMP6, NEDD1, WDR82, RPL14, MMS22L, NUP43, POLE, EIF4A1, EIF5, NCAPD3, DTL, PSMD3, RPS13, PSMD13,
SRSF3, HAUS5, POLR2J, TIMM10, ERH, EIF3I, TRMT112, CDC23, SF3A3, SDE2, GINS1, PTPN23, CDC7, CRCP, PSMA2, TRAPPC3, RPS17, FCF1, PSMC3, MTOR, RPL9, CHMP2A, ANAPC2, DPAGT1, SRP54,
LUC7L3, RBM25, ZNHIT2, NFS1, PELP1, UTP4, GAPDH, RUVBL2, GPN1, CPSF1, QARS1, RACK1, RPL24, CDC27, RPL3, GTF2B, TRAPPC8, LONP1, TUBGCP3, DHX37, SPC24, INTS9, NUDT21, PSMA4, SRSF11,
PKMYT1, TPX2, U2AF1, NCBP1, UBL5, FERMT2, PSMD4, RPL7A, RFC2, WBP11, SNRPG, NDOR1, PRPF6, CDK7, POLR1A, NACA, MCM2, SNRPC, CDC5L, ATP2A2, RPS3, PRELID1, SPOUT1, SOD1, WNK1,
OSGEP, HNRNPC, TLN1, CENPK, PRPF31, RPS16, TAF6, CHMP4B, H3C15, CENPN, NCBP2, PRIM1, SMG1, CRKL, PSMC6, NARS1, AURKB, GTF3A, CSE1L, NAA50, U2AF2, PSMB2, ORC6, TICRR, DAD1,
PPP1R10, PRPF38B, EIF2B3, USP5, GPN2, MCM4, PRPF38A, NOP58, BIRC5, NIP7, PSMC5, RPL27A, TCP1, RPL11, ANAPC4, SNAPC3, NUP93, TIMELESS, RPA3, BUD31, AURKA, DYNC1I2, PPP1R8, SNAPC1, SNW1,
TUBG1, HSPA9, TRNT1, WDR18, SF3B1, RPAIN, SF3B5, SF1, SEC13, SFPQ, RPL23A, ALDOA, POLA2, YRDC, RPL10A, BYSL, SSRP1, RPL8, CIAPIN1, SAP30BP, UBAP1, NEDD8, NUP133, DHDDS, RPS8,
SEC61A1, SF3A2, DDX41, RPS19, UBR4, GPN3, CCND1, CAPZB, RPL5, RPS18, INCENP, VPS41, RSL24D1, RPN1, CCT4, URB1, NUS1, TRAPPC4, HYOU1, CDC42, SUPT5H, EIF4A3, COG3, NCAPH2, RPAP1,
ARMC7, DHX15, ALG2, MCM5, FBL, EFTUD2, ABCE1, SNU13, PFDN2, HEATR1, TOMM22, CDK9, PDCD11, PSMD1, RPS9, USP36, PFDN6, DUT, ACTL6A, PTK2, GRB2, CTCF, CHAF1A, ZNF830, CHEK1,
NUTF2, CARS1, MTREX, COPS3, COPS4, YJU2, POP5, XRCC6, TTC27, CHD4, CCNA2, PMPCA, NUP85, RPL7, CRNKL1, IMP4, SAP18, POLR2D, PCBP2, NOL6, NCAPG2, PWP2, POLR3F, WARS1, NAT10,
TSR1, RNMT, HSPA5, RBBP8, PRC1, SYS1, TRAPPC1, NAPA, SYF2, PRPF4, RPL37A, DYNC1H1, RPS28, SNAPC5, NIFK, RABGGTB, TRAIP, GINS4, RPL31, SBNO1, HSPE1, NDC80, LSM7, RPL35, PMPCB,
RBMXL1, TONSL, CDT1, SMC4, EXOSC2, PHB1, EIF3D, AHCTF1, INTS3, WDHD1, DMAP1, RPL32, RSL1D1, BUB3, VPS33A, MDN1, RRN3, RPLP0, BORA, EFL1, RAD9A, PPWD1, LSM8, UQCRH, POLR2K,
NOP56, ISY1, GNL2, SON, COPS5, MIS18A, PPP2CA, HNRNPU, RABGGTA, TANGO6, TBL3, SEH1L, RPS12, MED8, VPS28, EIF3B, ANAPC1, PPP1R12A, ARCN1, BANP, SNRPD3, PSMD11, PCBP1, WDR3, HSPD1,
UTP20, RCC1, COPA, EIF4G2, ANKRD20A2P, VPS18, MARS1, PNN, PPP1R2, RRP12, ACTR2, NOL10, PSMD12, SRBD1, ITGAV, TINF2, COPE, DHX33, NHLRC2, PAK1IP1, BMS1, SRP14, NSF, WDR5, IARS1,
CHMP5, MED17, CDC6, POLR2G, TUBGCP5, PSMG4, CCT2, SNIP1, GINS3, RPP40, NRDE2, SNRNP25, ILF3, METTL16, TUBGCP4, DDX56, TAF1C, NOL9, GPS1, YKT6, EIF3G, TTI1, PAXBP1, SSU72, SUPT16H,
ZMAT2, PRPF3, RRS1, CACTIN, RPLP2, PSMB7, RPL18A, ESS2, MYC, PCF11, PSMB6, FOXD4, MED22, YBX1, PIK3C3, DNAJC9, CHERP, JAZF1, AKIRIN2, COPS8, TRAPPC11, DDX54, RPL17, RPS25, GBF1,
DNM2, DCTN6, NELFB, PDCD2, RACGAP1, NVL, INTS4, SNRNP27, TARDBP, CFAP298, IK, NOP2, RPA2, HDAC3, PLK4, EXOSC8, SNRNP70, FMC1-LUC7L2, HNRNPH1, SPC25, CTDP1, SART1, EIF3M, HAUS6, CPSF4,
RCL1, KIN, EEF1A1, UTP18, DCTN5, UTP3, RPP21, NAA15, TBCC, RMP64, TMED7, NUF2, RPS14, ATP6V1E1, SMNDC1, NUP160, PABPN1, TAF7, EIF2B2, SCFD1, PPP2R1A, SASS6, PRMT1, TOP3A, INTS7,
MAD2L2, MIS18BP1, SART3, SKA3, WDR74, ATR, UBE2I, KIF23, ZBTB11, TRRAP, GTPBP4, BRF1, RAD17, RPS27A, EXOSC10, ARGLU1, SMN2, MFAP1, CLP1, RPS7, SAE1, RBM48, IMP3, SENP6, EIF3H,
RPS15, ACTR8, SEC16A, TUT1, UFM1, TPR, SNRNP35, RPS2, MED4, SLC39A7, MRTO4, PMF1, UPF2, NOP14, UBA2, GUK1, RBBP5, RPTOR, ALG14, RPS3A, SEM1, DTYMK, RPL6, EMC3, GOSR2,
ARIH1, SLC7A6OS, TAF8, TNPO3, TIMM9, RMI1, SNF8, PI4KA, NCKAP1, CENATAC, GEMIN5, TBCD, PPIL2, NUP205, RNPS1, TRIAP1, CCDC174, SF3B2, VARS1, DARS1, ELP5, GTF2E1, TERF2, NMD3, RBM17,
MCM3AP, EP400, GGPS1, DDX42, RPSA, KANSL3, EIF4E, NPLOC4, NOC3L, EIF1, POLR3E, PPAN, RBM14, NUP214, SMARCE1, AIRIM, EXOSC4, EXOSC6, CTNNBL1, CIAO1, STX18, RPN2, PAF1, PSMB5, EIF3F,
ZPR1, SEC61G, BANF1, ST20-MTHFS, DDX55, PSMC1, CHCHD4, HINFP, TOMM40, LSM6, USPL1, TOPBP1, SLU7, COG2, STX5, RPL13, XRN2, GRPEL1, PRMT5, CNIH4, WDR77, KAT8, POLD1, PSMB1, RPAP2,
RPL34, KRABD5, NOC4L, OR4F4, MED26, UFD1, DDX10, H2BC11, CDCA5, YPEL5, EWSR1, POLR2F, ECT2, HYPK, NOP9, INTS1, HARS1, SRP72, PPP4C, ABCF1, RPL38, ACTR1A, YY1, NOTCH2NLA, BOP1,
NSA2, SPCS3, CPSF2, CPSF6, LSM3, FNTB, IPO13, RPP30, NUP98, COPS2, ATP6V1C1, PLA2G10, TTK, RPL36, AQR, GSPT1, PRRC2A, HIRA, SMC3, NOP16, SGO1, TAF5, CSTF3, POLR2H, ACTR6,
WDR55, SMARCB1, DDX23, UPF1, CIAO2B, ELAC2, POTEG, NUP62, NLE1, COPZ1, LRRC37A3, PLRG1, SNAPC2, ZNG1B, EIF2S2, EIF4G1, SMG6, TMEM258, TFIP11, INTS5, DDX47, RPP14, EMC7, EBNA1BP2, NFYC,
DPH3, BCLAF1, NAPG, SPRTN, CCT5, ELP3, 729574, DDX11, DDX24, CMTR1, HNRNPL, SRSF10, KRR1, ELOB, CDK6, PSMD2, PAM16, VIRMA, PCID2, THOC1, NUCLEOLIN, RRP7A, NCAPD2, SRF, CDC37,
ILF2, RBM19, AFG2B, BUB1B, TERF1, CTR9, RPLP1, IPO11, POLR1H, LINC03124, POLR3D, POLR1F, NOB1, MEPCE, WDR7, ELL, ANAPC5, DDX27, SNUPN, POLR1E, KCMF1, GLE1, SNRNP40, RAD21, MLST8,
MRPS21, SRP68, ATP1A1, PRELID3B, SACM1L, MCM6, SRRM1, TSPYL5, TSEN54, SPATA31A6, NPAT, ELP1, CSTF1, CDC73, RAC1, UBA5, MOCS3, CCT6A, USP8, H3C13, MED6, VPS51, PSMG1, FCGR1BP, PPIL4,
TTI2, PPA1, CWF19L2, SETD1A, GGTLC2, TICAM2, ACIN1, TGS1, PPP1R7, FARSA, ZMAT5, NUP88, PRKRA, LCE1C, RNF4, PES1, AFG3L2, FAM86B1, HGS, ZC3H8, FIP1L1, CDC40, HAPSTR1, IFITM3, RIOK1,
BRCA1, NSMCE3, SURF6, STRAP, PFN1, CDK11A, LTV1, EIF4B, PPP1R11, POLR3C, THAP1, HAUS3, HNRNPM, SPTLC1, OR11H1, TUBA1C, CCNH, PABPC1, EIF2B5, WDR24, SPCS2, MARCHF5, NUP107, NSMCE1, SUPV3L1,
FBXO5, DIDO1, RFC5, VMP1, PPIL1, TOMM20, RPS23, SNAPC4, BRCA2, TBCB, DIS3, EIF2B1, IPO7, NOM1, DCTN3, GSTT2B, GTF2F2, TELO2, NOL8, ACSL3, ANAPC10, DDX18, CENPA, NFYB, TBCA,
SRCAP, CEP192, ANLN, MPHOSPH10, GALP, U2SURP, CUL2, UBC, ORC1, SRPRA, RUMY2, PREB, BRIX1, SFSWAP, ELP6, AHCY, PDAP1, AQP7, TIPIN, NUP155, VPS13D, MED27, AGAP6, KTI12, THOC7,
VPS37A, PSMD8, ANKRD11, TUBB8, TMED2, GPHRA, PDCL, ALYREF, TMA16, DHX9, BDP1, DDX20, RPL41, CCNK, CCAR1, DBF4, NDC1, SRSF1, STRIP1, IPO9, EPRS1, FAM25G, RPL15, ATRIP, DNAJC8,
PSMC2, TAMM41, KAT5, RAB7A, TNNT2, WDR70, YARS2, TAF2, PYM1, CSNK2B, NUP54, HAO2, RPS27, PNISR, WWTR1, RICTOR, NCAPH, ANAPC13, ZC3H18, SF3B6, EXOC3, XRCC5, UTP25, UBE2M, PTBP1,
UTP11, KRI1, TSG101, VPS35, SRP9, ANAPC15, NOP10, HMGN2, PHB2, DDX6, CEP131, MZT1, ROMO1, TIMM22, RNF20, TXNRD1, NRF1, DCTN2, CRIPTO, GTF2A2, BCL2L1, RAD51, WDR12, PPP4R2, GARS1,
CNOT9, TRAPPC5, YEATS4, PDPK1, ZNG1C, EXOSC3, NUDC, SYMPK, MED28, MNAT1, WDR25, UNC50, PGS1, RIOK2, RGPD6, RPF2, PKM, VCL, EEF2KMT, CDAN1, DNAAF10, SIN3A, GNL3, DDOST, ARPC4,
NELFA, EXOC5, BRD2, FRG2, WDR73, MED7, SNRPA, BCAR1, MAPKAP1, KDM2A, SMG5, H2BC13, STIL, DNTTIP2, GTF2A1, NKAPD1, TUBGCP6, COP1, TOP1, RTF2, GFER, COG7, DSN1, URM1, ACTB,
ATL2, GTF2E2, LAMTOR2, POP1, UBE2L3, TSEN2, SEC61B, RRP1, HAUS4, MED21, SPDL1, CCT8, EEF1B2, PPARGC1B, TP53RK, PRPF40A, MCL1, RRP9, BARD1, NOC2L, ZCCHC9, IARS2, BTBD9, CCDC59, ZNF574,
SKIC8, TFDP1, ZNHIT3, KIF2C, RAD51D, OR5K2, PPP1CB, CHTF8, INTS8, NUBP1, PPIE, TIMM44, NXF1, UBE2N, RBBP4, MMS19, DENR, POLR1B, NUP58, C9orf78, LETM1, SPTLC2, AATF, H2BC14, LAMTOR4,
GEMIN6, THOC6, EXOC8, TEDC1, THOC5, GPR61, RRP15, ARPC3, TMSB10, CHMP1A, RANGAP1, PSTK, C19orf53, EXOSC7, GTF3C2, PPP1R15B, ALG1, ORC4, CCNB1, RTCB, MST1, RBM42, TEX10, EEFSEC, RPS19BP1,
INS, OSTC, LSM4, VPS39, CENPC, URI1, FOXD4L6, METTL14, ZNF207, ZBTB35, USP37, ESF1, SLC35B1, ICE1, XRCC3, REV3L, RABIF, RBAK-RBAKDN, NBPF3, FDXR, GOLGA6L1, HSCB, CENPT, KLC2, CNOT1,
H2BC4, ERCC3, SERBP1, NPIPA1, MARS2, EXT1, CYS1, SEPSECS, MGAT1, LINC02875, EIF6, ELMO2, FBLIM1, SRP19, TIMM23, EXT2, RPL29, PTPA, HCRTR1, GJA3, CDC26, PHAX, MED18, ITGB5, FNTA,
ISG20L2, MRPL12, WDR1, URB2, MYO1H, TMEM82, SUMO2, MRPS5, PGAM1, HLA-C, ATP6V1H, HSPE1-MOB4, EXOC7, EXOSC1, NOL7, NUP153, VPS72, CSDE1, KRTAP5-7, BRAT1, MRPL21, UBE2D3, RBM28, UBE2H, EIF2B4,
HAMP, PSME1, AFG2A, TRAPPC2L, DCLRE1B, WDR46, DET1, DHX16, RPL26, GTF2H4, UBXN4, RPE, PTAR1, YAE1, MFN2, CHMP3, KCNA10, CEBPZ, ABHD11, ARHGEF7, FAF2, DDX19B, SDHD, TSSK3, ATF4,
NUCB1, NDE1, ASF1A, RANBP2, PSMG3, PC, PSMC4, CDCA3, DDX51, ZNHIT6, NAE1, MRPL53, CMPK1, JMJD6, FGF10, ORC5, YJU2B, MCM3, GET1, PRSS50, ZNF442, MTRNR2L8, LARS1, NASP, BICDL2,
LENG8, EXOSC5, DNM1L, WSCD2, PTPN11, RTEL1, LAMTOR1, WASHC3, TACC3, KRTAP4-2, NHP2, SMC5, AGAP5, SEC62, STARD7, C1D, CHORDC1, ZNF468, SLC39A5, RPAP3, CENPH, MOG, MYBBP1A, EXOSC9, ZNF407,
RFT1, DDX5, TEAD1, WTAP, ARMH1, TTF1, ALG1L1P, ARMC5, GABPA, LOC7795, LAMTOR3, EMC4, SHQ1, PABIR1, CINP, ILK, RPL7L1, OIP5, EXOC4, SARNP, GRWD1, CENPE, MRPL45, SGPP1, SLC25A10,
BRK1, SPTSSA, LSM5, AAK1, EMC1, SRSF6, RPL30, ARFRP1, CFDP1, GPR17, CENPP, NUMA1, DHFR, AP1G2, TSEN34, GET3, XPO5, USP10, TTC1, CRACD, DDX19A, STAMBP, GPX4, YWHAZ, NOS1AP,
RPL17-C18orf32, NSRP1, RPF1, POU5F1B, ZRANB2, DHX36, RBBP6, MRPL41, RNF14, SDHAF2, FXN, RAB18, MRGBP, TIMM29, CNOT2, H3-3A, NDUFAB1, NRBP1, BCAS2, MTPAP, NOLC1, PSMG2, RHOQ, POGZ, DNAJA3,
TMEM41B, EPC2, SNRNP48, BTF3, BET1, TAF1D, ZBTB7A, BRD4, WAC, OR4S1, TBC1D3B, INTS2, OR2T29, ERCC2, KANSL2, CTPS1, TRPV3, KIF20A, GNB1L, COG6, DDX59, ATP6V1D, CCDC86, H3-3B, STIMATE-MUSTN1,
DDX21, RTTN, OR1D2, TAF1B, USP39, PSAT1, SRRM2, ING3, SDHC, RAB10, YEATS2, KLF7, MBTPS1, USF2, MAT2A, PEF1, PNPT1, NGDN, KMT2D, GUCA2A, RPS5, RTF1, RCC1L, PNKP, GTF2H1,
PPY, GTF3C5, ADSL, USP7, MVK, COG4, HOXD13, MRPL27, DDX52, SDC1, PIK3R4, TPM4, TIPARP, TTF2, CPSF3, NOL11, ANKRD36, CHTF18, ZNF335, C1QTNF4, SAMD4A, KIF20B, GPAT2, KIF18A, KNL1,
YTHDC1, ZNF559, SNRPB2, MAD2L1, RPL36AL, PDCD6, TEN1, TMEM127, RNF8, E2F6, H2BC6, CTU2, GAB2, GOLGA8K, OR4K1, SPAG5, THOC3, PCDH1, UTP6, PPP6C, NUP35, NUDT4, CHRND, SGF29, ARGFX,
RPS21, ENPP7, CDC25B, KANSL1, OLFML3, LSG1, DNM3, NFRKB, CHCHD1, DLG1, ATP5F1D, PFDN5, RPL28, STON1-GTF2A1L, ASS1, COG1, FBXO3, RFC4, STH, SRFBP1, POLE3, TIMM13, SEPHS2, CEP43, RTRAF,
CDK4, GOLGA6A, OLFML2A, TAF4, IFITM2, CTDNEP1, SPDYE2, SRRT, VPS29, WBP1L, CLSPN, PRODH, POLD2, NEMF, ETFB, RPL13A, HJURP, FEN1, MCRS1, ATP5F1E, HMGCS1, DNAJB11, OSBP, CCT7, YPEL1,
EPN3, FAM32A, PARS2, NFATC2IP, TUBA1B, TAF1A, PSD4, CYB5R4, MCMBP, CFLAR, ZNF133, LIN52, SLC7A8, ZC3H13, HMGA1, OR4N2, RBM33, CRACDL, BUB1, ECT2L, NSMCE2, BAP1, FAM133B, CXXC1, NDUFS5,
GTF3C6, HECTD1, MRGPRX1, CSNK1A1, MRPL39, SSBP3, SLC35B2, SLC4A5, DR1, PPM1E, ACTR10, ALG5, ATP5MF, CACNB3, DLG5, PRPF39, RBM18, AHCYL1, VPS16, NCR2, ATP6V0D1, TM9SF2, FAAP20, FANCF, KRTAP9-4,
GTF3C1, MANF, CAMLG, EPS8L3, PTCD1, SRPRB, NELFCD, DPY19L2, IYD, ZSCAN20, WBP1, TMED8, NOP53, PDE4DIP, NPM1, SIGLEC14, H2BC3, SOD2, ARRB1, NUDCD3, RHOA, SUGP1, ABT1, UROD, SEC63,
ZNF33B, CDV3, ADAM11, GAR1, MRPL10, ZNF492, CNEP1R1, ATP5F1B, DNAJC19, POP7, NR0B2, TBCE, RRAGD, TBC1D29P, RAP1A, METAP2, MRPS10, BLTP2, TREML2, GSDMA, IFT70A, MEAF6, BCCIP, SYT15, OR2T3,
UNC45A, BUD13, SINHCAF, ATRN, SDAD1, NOL12, CENPS, PPIA, XRN1, NUBP2, MRGPRE, FEM1A, STUB1, KLF17, UTP23, EXOC2, LCN8, BHMT2, HSD17B12, ARPC2, POT1, SCAF1, ASNS, CCNL1, SKA1,
TRMT5, HS6ST1, MBNL1, CXCL14, CWC27, MED20, BBLN, CHLSN, COG8, THAP12, H2AC4, TXNDC17, HAPLN2, GNB2, CFD, UFL1, CAP1, HSP90B1, MAPRE1, OR2T5, AAMP, NDUFAF8, DDN, NAA20, LCE1E,
OST4, KPNA6, FGFR1, MYH9, DHODH, IHO1, PTMA, CDIPT, DIRAS3, DMRTA2, RPP38, AK6

Screen: Cell-essential genes in SNU-349
To identify gene hits at an FDR < 0.05, ORCS estimated FDRs for the CERES Avana dataset using customized gold-standard positive and negative sets of genes. The custom positive set included genes essential in at least 90% of cell lines in both the CERES Avana dataset (PMID:29083409) and the 10 lines included in Bertomeu et al. (PMID:29038160). The custom negative set included genes essential in zero cell lines from one of the two datasets and in <=10% of the other dataset.
Cells: SNU-349 (Renal Cell Carcinoma Cell Line)
Setup: Timecourse, 21 Days
Phenotype: cell proliferation
